Gene set: BRD-K45592944
Species: Homo sapiens
Database: Harmonizome dataset LINCS L1000 CMAP Chemical Perturbation Consensus Signatures
Set type: small molecule perturbation
Association: gene-small molecule associations by differential expression of gene following small molecule perturbation
Measurement: gene expression by L1000 assay

Increased expression (197):
CCN5, PRDX2, FNDC4, MATN3, TIMM22, HBQ1, OMD, GZMH, ZNF395, CBLB, CDO1, TNNC2, MICB, AGL, ACTA1, POU3F1, SYT1, CSRP3, PPP1CC, SOCS7, PBRM1, PPP2R2A, ALAS2, PRKAB2, SSUH2,
TNFAIP6, CKM, MAP2K3, SLC67A2, EPYC, TUBA1C, SLC35D1, COMP, MACO1, PPP3CB, CHPF, CNNM4, INTS6, HCRT, TBCC, AHSP, OAS2, SORL1, ADIPOR1, PSMD5, CELA3A, NR4A1, ACSL3, HAUS3, EGR1,
FEZ1, METTL2B, HAND2, GALNT1, MFAP3, ACTN3, TRAFD1, CALHM2, HSDL2, LRCH1, EPB42, MYL2, SAR1A, WASL, SAP30L, GPR135, CUL3, MYO1D, GRN, SC5D, CD8A, TAP1, PSMB9, HMGCR, ECE2,
CAB39, MYL11, LIM2, HAS1, IFI44, OLFML1, SAMHD1, CTRL, UCHL3, RMDN3, AASS, TNNT3, ANAPC5, UFM1, ATP7B, ELOC, SARAF, SNCA, AP3S1, KLRF1, CD160, RFXAP, DACT1, ACTN2, SOX3,
COX5B, SPAG11B, PHF1, ERP44, MICA, TTK, F11R, IFITM1, CYP1A1, CORO2B, PENK, KLRK1, NR1I2, UROS, NINJ2, SCN1B, ITM2B, RXRB, NR2C1, SERPINF1, FOLR3, CKAP2, CHD1, CBLL1, CAMLG,
MAB21L2, CNGA3, NAT1, MYCL, CCDC186, COQ8A, FXYD1, IFI6, RDH14, AURKC, MMP17, HBBP1, VCAM1, MYH2, ICAM4, TPD52L2, ATF7IP2, NUDT15, MYH1, SLC20A1, ERO1B, GPC4, TPM3, TUBB3, ISG15,
TENT5A, MYOZ1, ACSS3, BIRC5, CLPB, ACOX1, RPIA, SEPTIN6, BAG6, CAPN9, ATF2, AHCTF1, TOR1B, NAALAD2, ASB6, BMAL1, SLC28A3, TLL2, GCK, MYBPC2, RBM22, NOSIP, TUBA1B, FCN1, COL2A1,
CHST7, CD8B, SHQ1, LUZP1, PIPOX, PDPN, ANTXR1, WDR47, ST8SIA5, ZNF142, CCDC69, GUK1, UTP20, PRG4, FXR2, PPY, ASIP, MYOZ2, DCAF4, IL13RA2, AMPD1, ODC1

Decreased expression (197):
IKBKB, FAT1, GGA2, SNX13, ARNT2, FARP1, ABCA3, WWC1, CACNA1D, MET, LAD1, KRT8, KCNA4, PLPP2, TMEM134, HIPK2, SAV1, CEP170B, PLCL1, IPO9, ASPH, MYC, EFNA5, CYBC1, PTPRF,
LPP, GPHN, CREB3L2, DLG5, GHRH, CA9, IER3, JMJD7, LRFN4, FAM114A1, GPR161, RAB25, DRAM1, TRPV6, EPB41L1, GLRB, PNMT, EPHB4, GSDME, DCTD, NETO2, IL15RA, DNAL4, ZNF133, MAGI2,
FRMD4A, IGSF9B, FCER2, MKS1, IKBKE, ENTREP3, TERF2, TMEM63A, SNUPN, QTGAL, RANBP17, RAI14, SPTBN2, ELMO3, MKRN3, STX4, LINC00472, TESMIN, SFI1, BRD7, METTL25B, SEMA4A, LIMCH1, INPP1, CLXN,
LRRK1, SIRAL2, LRIG1, SHC3, HAUS4, ADAT1, RUFY3, CELSR1, TMC6, PON2, TBX6, PCLO, ENOSF1, KRT18, KCNN2, TMCO6, YEATS2, DEPDC5, MUS81, NEAT1, MMP7, OMG, PCBD1, MFSD6, LARP4B,
DNMT1, F12, ZNF767P, KRTAP2-4, ZNF239, CBY1, LAMA5, LRRFIP1, RBM47, MUC1, FOXD1, GALNT7, MBTPS2, CPN1, CLK2, IL36R, SCMH1, CUL4A, EFNA4, CIAO3, TGM4, ACTR3B, REPIN1, RASGRF1, CDK20,
HOXA11, CXADR, SH2D4A, NPHS2, PBX1, OLIG2, TRIM45, DZANK1, CCL7, DUSP1, CLDN8, BIRC7, PKP3, PODXL, MAGEF1, RPS17, LMF1, PRMT2, IFI16, FHL2, KRT7, GABBR1, TFPI2, CRB1, HLA-DPA1,
SUGP2, SLC1A1, PPP1R9A, ACOT11, CLNS1A, NBPF10, IQSEC2, RMND1, FCGR2A, PPFIBP2, KDM4B, IFT38, HOXB6, NEMF, GJA1, SCD5, EEF1AKMT3, RBM5, ACIN1, PPP2R3A, SORCS3, TOR4A, TAF1D, NSMAF, ETV5,
SLC12A3, ASIC1, KRT19, FBN2, OR5I1, RASL10A, CBLC, LUZP2, CD44, ARID1A, MRPS14, ADARB2, UBE2E3, SRRM2, FGG, FUT2, PLAT, AHNAK, TTC19, SIRT6, GPRIN2, DCHS2
